Organism: Homo sapiens
Source: Harmonizome dataset Tahoe Therapeutics Tahoe 100M Perturbation Atlas
Set type: drug perturbation
Association: gene-drug perturbation associations by differential expression of gene following drug perturbation
Measurement: gene expression by RNA-seq

Increased expression (100):
- GPRC5A (G protein-coupled receptor class C group 5 member A)
- GRB10 (growth factor receptor bound protein 10)
- PCBP2 (poly(rC) binding protein 2)
- SMAD3 (SMAD family member 3)
- SERPINE1 (serpin family E member 1)
- NAV2 (neuron navigator 2)
- SDK1 (sidekick cell adhesion molecule 1)
- TMSB10 (thymosin beta 10)
- TRIO (trio Rho guanine nucleotide exchange factor)
- VEGFA (vascular endothelial growth factor A)
- AGAP1 (ArfGAP with GTPase domain, ankyrin repeat and PH domain 1)
- EEF2 (eukaryotic translation elongation factor 2)
- ITPR1 (inositol 1,4,5-trisphosphate receptor type 1)
- VIM (vimentin)
- HNRNPA1 (heterogeneous nuclear ribonucleoprotein A1)
- MYH9 (myosin heavy chain 9)
- TNIP1 (TNFAIP3 interacting protein 1)
- MAP4K4 (mitogen-activated protein kinase kinase kinase kinase 4)
- SLC6A6 (solute carrier family 6 member 6)
- TMSB4X (thymosin beta 4 X-linked)
- HIVEP2 (HIVEP zinc finger 2)
- LOC112694756 (uncharaterized LOC112694756)
- NDRG1 (N-myc downstream regulated 1)
- PFKP (phosphofructokinase, platelet)
- FAM13A (family with sequence similarity 13 member A)
- EEF1A1 (eukaryotic translation elongation factor 1 alpha 1)
- RPL3 (ribosomal protein L3)
- SOD2 (superoxide dismutase 2)
- FNDC3B (fibronectin type III domain containing 3B)
- CNOT12 (CCR4-NOT transcription complex subunit 12)
- ANKRD11 (ankyrin repeat domain 11)
- KCNMA1 (potassium calcium-activated channel subfamily M alpha 1)
- P4HB (prolyl 4-hydroxylase subunit beta)
- BHLHE40 (basic helix-loop-helix family member e40)
- NFKBIZ (NFKB inhibitor zeta)
- MCL1 (MCL1 apoptosis regulator, BCL2 family member)
- SIK3 (SIK family kinase 3)
- APLP2 (amyloid beta precursor like protein 2)
- MSN (moesin)
- PKM (pyruvate kinase M1/2)
- YBX1 (Y-box binding protein 1)
- SFTPA2 (surfactant protein A2)
- CEP250 (centrosomal protein 250)
- PRELID2 (PRELI domain containing 2)
- MAP2K1 (mitogen-activated protein kinase kinase 1)
- SRRM2 (serine/arginine repetitive matrix 2)
- RUNX1 (RUNX family transcription factor 1)
- PABPC1 (poly(A) binding protein cytoplasmic 1)
- ANXA1 (annexin A1)
- NBAS (NBAS subunit of NRZ tethering complex)
- CAMK1D (calcium/calmodulin dependent protein kinase ID)
- TIMP1 (TIMP metallopeptidase inhibitor 1)
- HELZ (helicase with zinc finger)
- ATXN1 (ataxin 1)
- PARD3 (par-3 family cell polarity regulator)
- FLNB (filamin B)
- B2M (beta-2-microglobulin)
- CDH13 (cadherin 13)
- GBE1 (1,4-alpha-glucan branching enzyme 1)
- KMT2C (lysine methyltransferase 2C)
- MIDEAS (mitotic deacetylase associated SANT domain protein)
- GALNT18 (polypeptide N-acetylgalactosaminyltransferase 18)
- ACTG1 (actin gamma 1)
- CABIN1 (calcineurin binding protein 1)
- NCOR2 (nuclear receptor corepressor 2)
- MAP1LC3B (microtubule associated protein 1 light chain 3 beta)
- RPL11 (ribosomal protein L11)
- USP34 (ubiquitin specific peptidase 34)
- UBR5 (ubiquitin protein ligase E3 component n-recognin 5)
- RPL23 (ribosomal protein L23)
- DTNA (dystrobrevin alpha)
- UBR4 (ubiquitin protein ligase E3 component n-recognin 4)
- INTS1 (integrator complex subunit 1)
- PHLDA1 (pleckstrin homology like domain family A member 1)
- APP (amyloid beta precursor protein)
- YBX3 (Y-box binding protein 3)
- KTN1 (kinectin 1)
- HSP90AB1 (heat shock protein 90 alpha family class B member 1)
- RERE (arginine-glutamic acid dipeptide repeats)
- DIDO1 (death inducer-obliterator 1)
- KDM2A (lysine demethylase 2A)
- AMPD3 (adenosine monophosphate deaminase 3)
- EZR (ezrin)
- FTL (ferritin light chain)
- ADAM17 (ADAM metallopeptidase domain 17)
- HNRNPA2B1 (heterogeneous nuclear ribonucleoprotein A2/B1)
- CCNY (cyclin Y)
- NONO (non-POU domain containing octamer binding)
- EFNA5 (ephrin A5)
- FUT8 (fucosyltransferase 8)
- MACF1 (microtubule actin crosslinking factor 1)
- CPNE1 (copine 1)
- ZFAND3 (zinc finger AN1-type containing 3)
- RPS6 (ribosomal protein S6)
- ANGPTL4 (angiopoietin like 4)
- TGM2 (transglutaminase 2)
- FAM120A (family with sequence similarity 120 member A)
- FOSL1 (FOS like 1, AP-1 transcription factor subunit)
- SND1 (staphylococcal nuclease and tudor domain containing 1)
- PTK2 (protein tyrosine kinase 2)

Decreased expression (100):
- CD55 (CD55 molecule (Cromer blood group))
- LOX (lysyl oxidase)
- HSP90B1 (heat shock protein 90 beta family member 1)
- HSPA5 (heat shock protein family A (Hsp70) member 5)
- GLCCI1 (glucocorticoid induced 1)
- CD44 (CD44 molecule (IN blood group))
- GAPDH (glyceraldehyde-3-phosphate dehydrogenase)
- ITGA2 (integrin subunit alpha 2)
- OSMR (oncostatin M receptor)
- LMAN1 (lectin, mannose binding 1)
- PITPNC1 (phosphatidylinositol transfer protein cytoplasmic 1)
- CXCL8 (C-X-C motif chemokine ligand 8)
- NCOA7 (nuclear receptor coactivator 7)
- HIF1A (hypoxia inducible factor 1 subunit alpha)
- PDE4D (phosphodiesterase 4D)
- KYNU (kynureninase)
- NTN4 (netrin 4)
- CANX (calnexin)
- SCD (stearoyl-CoA desaturase)
- EHBP1 (EH domain binding protein 1)
- SIPA1L1 (signal induced proliferation associated 1 like 1)
- RNF24 (ring finger protein 24)
- TFPI (tissue factor pathway inhibitor)
- RAI14 (retinoic acid induced 14)
- GCC2 (GRIP and coiled-coil domain containing 2)
- ZEB2 (zinc finger E-box binding homeobox 2)
- ZC3H12C (zinc finger CCCH-type containing 12C)
- GOLGA4 (golgin A4)
- CYP1B1 (cytochrome P450 family 1 subfamily B member 1)
- VCL (vinculin)
- IER3 (immediate early response 3)
- ZNF804A (zinc finger protein 804A)
- WSB1 (WD repeat and SOCS box containing 1)
- FN1 (fibronectin 1)
- ZBTB20 (zinc finger and BTB domain containing 20)
- CSGALNACT1 (chondroitin sulfate N-acetylgalactosaminyltransferase 1)
- PTGS2 (prostaglandin-endoperoxide synthase 2)
- TM4SF1 (transmembrane 4 L six family member 1)
- TMEM263 (transmembrane protein 263)
- SAMD9 (sterile alpha motif domain containing 9)
- COXFA4L3 (cytochrome c oxidase associated subunit FA4L3)
- EGFR (epidermal growth factor receptor)
- MINDY2 (MINDY lysine 48 deubiquitinase 2)
- RAP1B (RAP1B, member of RAS oncogene family)
- SEMA3A (semaphorin 3A)
- PAPPA (pappalysin 1)
- PARP14 (poly(ADP-ribose) polymerase family member 14)
- AHNAK (AHNAK nucleoprotein)
- BASP1 (brain abundant membrane attached signal protein 1)
- ARHGAP5 (Rho GTPase activating protein 5)
- TAS2R14 (taste 2 receptor member 14)
- IFI16 (interferon gamma inducible protein 16)
- OXSR1 (oxidative stress responsive kinase 1)
- ZBTB38 (zinc finger and BTB domain containing 38)
- AOPEP (aminopeptidase O (putative))
- PALM2AKAP2 (PALM2 and AKAP2 fusion)
- H1-0 (H1.0 linker histone)
- INPP4B (inositol polyphosphate-4-phosphatase type II B)
- CDK13 (cyclin dependent kinase 13)
- SEC22A (SEC22 homolog A, vesicle trafficking protein)
- BPTF (bromodomain PHD finger transcription factor)
- NPC1 (NPC intracellular cholesterol transporter 1)
- HERC4 (HECT and RLD domain containing E3 ubiquitin protein ligase 4)
- MBD5 (methyl-CpG binding domain protein 5)
- WASF2 (WASP family member 2)
- BZW1 (basic leucine zipper and W2 domains 1)
- ETV6 (ETS variant transcription factor 6)
- ANTXR2 (ANTXR cell adhesion molecule 2)
- PHF3 (PHD finger protein 3)
- KSR1 (kinase suppressor of ras 1)
- TNNC1 (troponin C1, slow skeletal and cardiac type)
- HMGA2 (high mobility group AT-hook 2)
- NRG1 (neuregulin 1)
- AADAC (arylacetamide deacetylase)
- SERPINB9 (serpin family B member 9)
- CAVIN1 (caveolae associated protein 1)
- STAT5B (signal transducer and activator of transcription 5B)
- PTMA (prothymosin alpha)
- CLIP1 (CAP-Gly domain containing linker protein 1)
- EVA1C (eva-1 homolog C)
- ANKRD17 (ankyrin repeat domain 17)
- ATM (ATM serine/threonine kinase)
- DMXL1 (Dmx like 1)
- STXBP5 (syntaxin binding protein 5)
- KMT2E (lysine methyltransferase 2E (inactive))
- AHI1 (Abelson helper integration site 1)
- MON2 (MON2 regulator of endosome-to-Golgi trafficking)
- TRPC4AP (transient receptor potential cation channel subfamily C member 4 associated protein)
- GFPT2 (glutamine--fructose-6-phosphate transaminase 2)
- FNDC3A (fibronectin type III domain containing 3A)
- PCNX4 (pecanex 4)
- ZMYND8 (zinc finger MYND-type containing 8)
- PTGIS (prostaglandin I2 synthase)
- ANKIB1 (ankyrin repeat and IBR domain containing 1)
- PTPRK (protein tyrosine phosphatase receptor type K)
- DAAM1 (dishevelled associated activator of morphogenesis 1)
- GOSR1 (golgi SNAP receptor complex member 1)
- TUT7 (terminal uridylyl transferase 7)
- BMERB1 (bMERB domain containing 1)
- ITGB1 (integrin subunit beta 1)

Gene list: Fumaric acid_NCI-H1792
Fumaric acid perturbation in NCI-H1792 cell line (Tahoe Therapeutics)
